# MXD4

Organism: Homo sapiens
Source: CM4AI KOLF21J CRISPRi Gene Perturbation Atlas, Harmonizome

Up-regulated genes (208):
CALHM3, RGS8, FAM167B, TDRD10, ZBTB5, IL5, CMTM5, ACSM3, SOSTDC1, PRDM12, KLK6, DPYSL2, MVD, TGM7, CHRNB2, GRAP2, PLEKHS1, CD300LF, RXRA, CYP17A1, SNX6, CARD9, FITM1, ATP1A4, DRAM1,
TAF7L, NPIPB15, GAD2, SMCO1, ADGB, FAM240B, CES4A, CLPB, GLOD5, VNN2, FAM151B, BFSP2, UNC93A, TAS2R3, DEFA5, LIPC, ZMYND10, CNPY2, FAM237B, CLEC1A, OAS1, SMC2, GRIFIN, PKDREJ, RHCE,
LRRC19, ADAMTS2, KCNJ9, CHRNA1, NEUROG3, LRRC69, SCRT2, SOX14, KBTBD13, FRYL, CHD1L, OCM2, FGF10, KANSL2, CLIC3, SLC5A7, GPR85, PMCH, BATF, EDEM1, TMC5, LCMT1, APOBEC1, SMIM23, RNF186,
TUBA3D, HSFX3, RS1, EPGN, RPIA, SEPTIN12, SOAT2, UGT2B15, PIANP, TIMP2, C1D, KIFC3, PCP4L1, ARL5B, LMOD2, C7orf57, ENTPD6, FCN1, KRT80, FER1L6, FGL2, CXCL1, FAM9B, IMPG1, PLPP4,
TAS2R50, SLC25A14, TSR3, CCR9, ZNF716, AKR1B15, C2orf78, TRAPPC5, SLC15A5, PTK6, LOC124906892, ABCG5, TRAPPC4, RPE65, TEX13C, BDKRB1, GTF2IRD2B, INSYN1, MYH13, CYSLTR1, THBD, DRD2, OCSTAMP, TEX54, MUC22,
SPRR1B, AICDA, STAB1, KRT17, CLRN1, TMEM270, NOL7, GIMAP4, CST4, AIRE, KCNA2, PCDHGA12, IL12RB1, EPX, SPATA4, GBX2, DKK1, GBP2, TM9SF2, GNAO1, TTC13, WWTR1, LRRC63, HNF1B, SFTA2,
SOAT1, DEFB134, STARD5, NLN, KCTD18, MIA, SLC2A7, CTAGE1, GOLGA8M, IGFL2, TRIM29, DMC1, DPF3, IZUMO1, TUBB1, HLX, TTF2, TXNDC8, MIOX, ACOT11, ISL1, INHBB, P2RX6, WNT10B, GPR35,
IFIT1B, GDAP1, SLAMF6, MYMK, NLRP5, LUZP4, EFR3A, ELAVL4, SLC32A1, DPPA4, ADAD2, TEX53, ADAMTS18, CIB3, CFAP99, TNPO1, LRRD1, GPR150, NTRK1, FADS2, BRD7, SP6, XPNPEP2, TIMM13, CD80,
MYH14, SP9, PRICKLE4, APOC2, SINHCAF, ASTL, EIF2S3B, KCNS1
